# flunisolide-3828

Organism: Homo sapiens
Source: Harmonizome dataset CMAP Signatures of Differentially Expressed Genes for Small Molecules
Set type: small molecule perturbation
Association: gene-small molecule associations by differential expression of gene following small molecule perturbation
Measurement: gene expression by microarray

Increased expression (100):
ADCY2, ANGPTL2, AP2B1, APBA2, ATF6B, ATF7, AVPR1B, BMP10, BTN3A1, C1QL1, CAMK2B, CD1E, CDC42EP3, CHST5, CLCA2, COL14A1, COL1A1, COL4A2, COL8A2, CPEB3, CPSF1, CTIF, CYP2A7, DHX34, DYRK1A,
EDNRB, EGF, EMP1, ERCC2, EZR, FABP3, FAM120C, FGFR3, FLOT1, FRS3, GGT1, GPR135, GREB1, GREB1L, HAAO, HBB, HEG1, HLF, HTR1F, ICOSLG, IL1B, ITGAM, KAT6A, KLF9, KLHL22,
KLHL25, LILRA6, LLGL1, MAFB, MIR9-1HG, MORN1, MYOC, NDRG2, NPAS3, NPM3, NPRL2, NR6A1, PDE12, PID1, PIP5K1A, PLCG1, PLK3, PLLP, POPDC3, PPARD, PRDM10, PSCA, PSG1, PTAFR, PTPN11,
RASGRP2, RBFOX1, RBM5, RCAN3, SIRT4, SLC16A3, SLC7A1, SNCAIP, SP110, STX2, TBC1D8, TBX5, TCN1, TCP10L, TEX14, TMPRSS15, TNFAIP3, TNFRSF25, TPSG1, TREM1, TRIO, UBOX5, USO1, WNT16, ZFYVE9

Decreased expression (99):
ABCB8 AGMAT ALOX15 AMPD1 ANKH ANXA1 ASPHD1 ATP8B1 B3GNT4 C10orf95 C4BPA CARHSP1 CCNO CDC42EP1 CIC CIRSR CLCN6 CLN6 CORO7 CORT CYP26A1 DYSF EPHX2 ERCC4 ERN2
EXD3 FAAH FBXW12 FGL1 FKBP1B FLJ22184 FOSL1 FOXI1 GAMT GINS4 GMPR GNL1 GPT GPX2 GUSBP3 H1-3 H1-5 H2AC17 H4C3 HDAC5 HERC5 HLA-J IFI6 IFNA14 KANSL1L
KIAA0319L KLK5 KRT16 KYAT1 LHX1 LRRC37A3 LYRM9 MAP1S MNX1 NRSN2 NXPH4 OTUB2 PCOTH PLCD1 PLEKHA6 PMEL POLH PRODH RALGPS2 RPH3AL S100A4 S100A9 SALL2 SCAI SPOUT1
SSR3 SUZ12P1 TAOK1 TBC1D17 TBL1Y TEP1 TGFB1I1 TGFBR3 THNSL2 TIMM50 TMEM209 TONSL TSC22D4 TYRP1 UBQLN4 UBXN6 VPS50 XRCC2 XYLT2 ZFP37 ZNF358 ZNF652 ZNF91 ZSCAN2
